Organism: Homo sapiens
Source: Enrichr library LINCS L1000 Chem Pert
Set type: genes differentially expressed after treatment with a drug or compound
Resource: https://clue.io/

Up-regulated or higher (41):
BNIP3L, TMT1A, MCOLN1, IFI27, GLUL, THBS2, APOD, DEPP1, PRKAR2B, SELENOP, LAMA3, SERPINF1, RBP4, CCL2, MT1M, TNFSF10, GPNMB, COMP, CDKN1B, TWIST1, IGLL1, KLF9, CCL18, TXNIP, COL10A1,
GRB7, CTSK, EPCAM, PRKACB, GAS1, IFI6, ZNF395, SYNGR3, SYK, CD163, RHOBTB3, CHN1, HLA-B, PERP, KCNMA1, HERC6

Down-regulated or lower (31):
- ACTC1 (actin alpha cardiac muscle 1)
- AGR2 (anterior gradient 2, protein disulphide isomerase family member)
- ARPC5L (actin related protein 2/3 complex subunit 5 like)
- BTBD3 (BTB domain containing 3)
- CCND1 (cyclin D1)
- CDC25A (cell division cycle 25A)
- CREB1 (cAMP responsive element binding protein 1)
- CXCL5 (C-X-C motif chemokine ligand 5)
- DACH1 (dachshund family transcription factor 1)
- EFHD2 (EF-hand domain family member D2)
- EIF5 (eukaryotic translation initiation factor 5)
- ERLIN1 (ER lipid raft associated 1)
- GLIPR1 (GLI pathogenesis related 1)
- HOPX (HOP homeobox)
- HSPB8 (heat shock protein family B (small) member 8)
- ID4 (inhibitor of DNA binding 4)
- KAZN (kazrin, periplakin interacting protein)
- KRT7 (keratin 7)
- LIMCH1 (LIM and calponin homology domains 1)
- LMO2 (LIM domain only 2)
- MAGEA3 (MAGE family member A3)
- NR3C1 (nuclear receptor subfamily 3 group C member 1)
- PI3 (peptidase inhibitor 3)
- PLAC8 (placenta associated 8)
- PLPP3 (phospholipid phosphatase 3)
- PODXL (podocalyxin like)
- PROM1 (prominin 1)
- SLC30A1 (solute carrier family 30 member 1)
- TACSTD2 (tumor associated calcium signal transducer 2)
- TFF1 (trefoil factor 1)
- ZDHHC6 (zDHHC palmitoyltransferase 6)

Gene set: LJP006 MCF7 3H-GDC-0941-3.33
